Organism: Homo sapiens
Source: Harmonizome dataset CMAP Signatures of Differentially Expressed Genes for Small Molecules
Set type: small molecule perturbation
Association: gene-small molecule associations by differential expression of gene following small molecule perturbation
Measurement: gene expression by microarray

Increased expression (99):
- RHBG (Rh family B glycoprotein)
- ANKRA2 (ankyrin repeat family A member 2)
- BTBD8 (BTB domain containing 8)
- HFE (homeostatic iron regulator)
- BRS3 (bombesin receptor subtype 3)
- HSPA2 (heat shock protein family A (Hsp70) member 2)
- CSRP2 (cysteine and glycine rich protein 2)
- LIF (LIF interleukin 6 family cytokine)
- SH2D3A (SH2 domain containing 3A)
- ASPH (aspartate beta-hydroxylase)
- CCNG2 (cyclin G2)
- SESN1 (sestrin 1)
- MDM2 (MDM2 proto-oncogene)
- SLC6A6 (solute carrier family 6 member 6)
- GPR87 (G protein-coupled receptor 87)
- IL2 (interleukin 2)
- KCTD17 (potassium channel tetramerization domain containing 17)
- MAPK7 (mitogen-activated protein kinase 7)
- BTG2 (BTG anti-proliferation factor 2)
- GADD45A (growth arrest and DNA damage inducible alpha)
- CRY2 (cryptochrome circadian regulator 2)
- VWA5A (von Willebrand factor A domain containing 5A)
- CDKN1A (cyclin dependent kinase inhibitor 1A)
- RPL31 (ribosomal protein L31)
- ADM (adrenomedullin)
- PSCA (prostate stem cell antigen)
- CLDN17 (claudin 17)
- TP53I11 (tumor protein p53 inducible protein 11)
- DCBLD2 (discoidin, CUB and LCCL domain containing 2)
- SLC52A1 (solute carrier family 52 member 1)
- ZNF552 (zinc finger protein 552)
- CYP4F12 (cytochrome P450 family 4 subfamily F member 12)
- PCDH11Y (protocadherin 11 Y-linked)
- BMP1 (bone morphogenetic protein 1)
- ICOSLG (inducible T cell costimulator ligand)
- HRH1 (histamine receptor H1)
- FGF18 (fibroblast growth factor 18)
- ORAI3 (ORAI calcium release-activated calcium modulator 3)
- TNFRSF10C (TNF receptor superfamily member 10c)
- PTTG3P (pituitary tumor-transforming 3, pseudogene)
- AMPD3 (adenosine monophosphate deaminase 3)
- TRIO (trio Rho guanine nucleotide exchange factor)
- SAT1 (spermidine/spermine N1-acetyltransferase 1)
- RAC2 (Rac family small GTPase 2)
- COBLL1 (cordon-bleu WH2 repeat protein like 1)
- RPS6KA2 (ribosomal protein S6 kinase A2)
- SERPINB5 (serpin family B member 5)
- LPCAT4 (lysophosphatidylcholine acyltransferase 4)
- DGKA (diacylglycerol kinase alpha)
- ST3GAL4 (ST3 beta-galactoside alpha-2,3-sialyltransferase 4)
- HOXD1 (homeobox D1)
- MR1 (major histocompatibility complex, class I-related)
- BLTP3B (bridge-like lipid transfer protein family member 3B)
- KLK8 (kallikrein related peptidase 8)
- SERPINF1 (serpin family F member 1)
- MYH14 (myosin heavy chain 14)
- NFKBIB (NFKB inhibitor beta)
- DTX2 (deltex E3 ubiquitin ligase 2)
- PMAIP1 (phorbol-12-myristate-13-acetate-induced protein 1)
- GLS2 (glutaminase 2)
- PDE6B (phosphodiesterase 6B)
- PIDD1 (p53-induced death domain protein 1)
- NOL12 (nucleolar protein 12)
- AHNAK2 (AHNAK nucleoprotein 2)
- DGCR8 (DGCR8 microprocessor complex subunit)
- TAPBP (TAP binding protein)
- ST3GAL2 (ST3 beta-galactoside alpha-2,3-sialyltransferase 2)
- SLC48A1 (solute carrier family 48 member 1)
- GAD1 (glutamate decarboxylase 1)
- MIA2 (MIA SH3 domain ER export factor 2)
- GPER1 (G protein-coupled estrogen receptor 1)
- TRIM3 (tripartite motif containing 3)
- FKBP8 (FKBP prolyl isomerase 8)
- TNFAIP3 (TNF alpha induced protein 3)
- TRAK1 (trafficking kinesin protein 1)
- C5AR2 (complement C5a receptor 2)
- UBE2D4 (ubiquitin conjugating enzyme E2 D4)
- FAS (Fas cell surface death receptor)
- ALDH2 (aldehyde dehydrogenase 2 family member)
- TFEB (transcription factor EB)
- WSB1 (WD repeat and SOCS box containing 1)
- OMG (oligodendrocyte myelin glycoprotein)
- IKZF1 (IKAROS family zinc finger 1)
- MC5R (melanocortin 5 receptor)
- AP4S1 (adaptor related protein complex 4 subunit sigma 1)
- NAB1 (NGFI-A binding protein 1)
- CD58 (CD58 molecule)
- APOBEC3C (apolipoprotein B mRNA editing enzyme catalytic subunit 3C)
- DNAJC4 (DnaJ heat shock protein family (Hsp40) member C4)
- WDR76 (WD repeat domain 76)
- FOSL1 (FOS like 1, AP-1 transcription factor subunit)
- CYP2A7 (cytochrome P450 family 2 subfamily A member 7)
- GEMIN7 (gem nuclear organelle associated protein 7)
- CNTFR (ciliary neurotrophic factor receptor)
- TREX1 (three prime repair exonuclease 1)
- ARHGEF1 (Rho guanine nucleotide exchange factor 1)
- PAK4 (p21 (RAC1) activated kinase 4)
- TP53I3 (tumor protein p53 inducible protein 3)
- CNOT4 (CCR4-NOT transcription complex subunit 4)

Decreased expression (100):
- ACTL8 (actin like 8)
- ACTMAP (actin maturation protease)
- ANKRD11 (ankyrin repeat domain 11)
- ARMC7 (armadillo repeat containing 7)
- ASPHD1 (aspartate beta-hydroxylase domain containing 1)
- ATP8B2 (ATPase phospholipid transporting 8B2)
- BCL11B (BCL11 transcription factor B)
- BIN3 (bridging integrator 3)
- BRD9 (bromodomain containing 9)
- BUB1B (BUB1 mitotic checkpoint serine/threonine kinase B)
- C2CD2 (C2 calcium dependent domain containing 2)
- C5 (complement C5)
- C9orf40 (chromosome 9 open reading frame 40)
- CBFA2T3 (CBFA2/RUNX1 partner transcriptional co-repressor 3)
- CBX7 (chromobox 7)
- CDHR2 (cadherin related family member 2)
- CDK3 (cyclin dependent kinase 3)
- CHRM3 (cholinergic receptor muscarinic 3)
- CLASP1 (cytoplasmic linker associated protein 1)
- CLEC16A (C-type lectin domain containing 16A)
- CRYBB2P1 (crystallin beta B2 pseudogene 1)
- CUZD1 (CUB and zona pellucida like domains 1)
- CYP26A1 (cytochrome P450 family 26 subfamily A member 1)
- DNAJA4 (DnaJ heat shock protein family (Hsp40) member A4)
- DVL1 (dishevelled segment polarity protein 1)
- EFNA3 (ephrin A3)
- EGR3 (early growth response 3)
- ELP6 (elongator acetyltransferase complex subunit 6)
- EYA2 (EYA transcriptional coactivator and phosphatase 2)
- FAM186A (family with sequence similarity 186 member A)
- FCHSD2 (FCH and double SH3 domains 2)
- GFOD1 (Gfo/Idh/MocA-like oxidoreductase domain containing 1)
- GPR19 (G protein-coupled receptor 19)
- H1-3 (H1.3 linker histone, cluster member)
- H1-4 (H1.4 linker histone, cluster member)
- H2AJ (H2A.J histone)
- H4C6 (H4 clustered histone 6)
- HCAR3 (hydroxycarboxylic acid receptor 3)
- HDAC4 (histone deacetylase 4)
- HJURP (Holliday junction recognition protein)
- HMMR (hyaluronan mediated motility receptor)
- HOXC10 (homeobox C10)
- HSPA1L (heat shock protein family A (Hsp70) member 1 like)
- HTR1E (5-hydroxytryptamine receptor 1E)
- INO80D (INO80 complex subunit D)
- IRF2BP1 (interferon regulatory factor 2 binding protein 1)
- ITGA10 (integrin subunit alpha 10)
- ITIH2 (inter-alpha-trypsin inhibitor heavy chain 2)
- ITPKB (inositol-trisphosphate 3-kinase B)
- KAT2A (lysine acetyltransferase 2A)
- KBTBD11 (kelch repeat and BTB domain containing 11)
- LRRC20 (leucine rich repeat containing 20)
- LRRC61 (leucine rich repeat containing 61)
- MACO1 (macoilin 1)
- MAD1L1 (mitotic arrest deficient 1 like 1)
- MAP3K20 (mitogen-activated protein kinase kinase kinase 20)
- MSL1 (MSL complex subunit 1)
- MYC (MYC proto-oncogene, bHLH transcription factor)
- N4BP3 (NEDD4 binding protein 3)
- NME5 (NME/NM23 family member 5)
- NUDT18 (nudix hydrolase 18)
- OVGP1 (oviductal glycoprotein 1)
- PCF11 (PCF11 cleavage and polyadenylation factor subunit)
- PDE8B (phosphodiesterase 8B)
- PEX12 (peroxisomal biogenesis factor 12)
- PIGL (phosphatidylinositol glycan anchor biosynthesis class L)
- PLCB3 (phospholipase C beta 3)
- PLEKHA6 (pleckstrin homology domain containing A6)
- PLK1 (polo like kinase 1)
- POMT2 (protein O-mannosyltransferase 2)
- PPM1E (protein phosphatase, Mg2+/Mn2+ dependent 1E)
- PPP1R10 (protein phosphatase 1 regulatory subunit 10)
- PTDSS2 (phosphatidylserine synthase 2)
- RIBC2 (RIB43A domain with coiled-coils 2)
- RLN1 (relaxin 1)
- RPGR (retinitis pigmentosa GTPase regulator)
- SEMA6D (semaphorin 6D)
- SLC38A12 (solute carrier family 38 member 12)
- SLC9A8 (solute carrier family 9 member A8)
- SMG9 (SMG9 nonsense mediated mRNA decay factor)
- SOWAHC (sosondowah ankyrin repeat domain family member C)
- SP1 (Sp1 transcription factor)
- SPACA9 (sperm acrosome associated 9)
- SPIDR (scaffold protein involved in DNA repair)
- STARD13 (StAR related lipid transfer domain containing 13)
- TERF2 (telomeric repeat binding factor 2)
- THBS3 (thrombospondin 3)
- TNS3 (tensin 3)
- TRAF2 (TNF receptor associated factor 2)
- TTLL1 (TTL family tubulin polyglutamylase complex subunit L1)
- VIM (vimentin)
- VPS37C (VPS37C subunit of ESCRT-I)
- WRN (WRN RecQ like helicase)
- YRDC (yrdC N6-threonylcarbamoyltransferase domain containing)
- ZBTB22 (zinc finger and BTB domain containing 22)
- ZDHHC14 (zDHHC palmitoyltransferase 14)
- ZFP69B (ZFP69 zinc finger protein B)
- ZIC1 (Zic family zinc finger 1)
- ZNF165 (zinc finger protein 165)
- ZNF516 (zinc finger protein 516)

Set: mycophenolic acid-4137
